Organism: Homo sapiens
Source: Harmonizome dataset LINCS L1000 CMAP CRISPR Knockout Consensus Signatures
Set type: gene perturbation
Association: gene-gene associations by differential expression of gene A following perturbation of gene B
Measurement: gene expression by L1000 assay

Increased expression (249):
DHRS2, HSPA1A, IFI27, CDKN1A, ISG20, SNAP25, GPRC5A, AREG, CLTB, TNFAIP3, MVP, TNNT1, THBS2, PEG3, MFAP5, LGALS3BP, TNIP1, RAB11FIP1, TNNC1, GNAS, ATF3, KRT18, GAB2, TRIM22, TFF1,
POLDIP2, AKAP12, TSPAN8, TPBG, NRCAM, PAK1, CXCL8, MAP1LC3B, ZNF91, CRYAB, IFIT1, KRT7, ISG15, CHGB, SLC7A11, QPRT, PMAIP1, UCP2, PDZD2, KCNJ16, CRK, MT1X, PTK2, ZBED2, NT5E,
LAMA2, HSPB8, TNFRSF10B, C3, ZMAT3, EDN3, GSTP1, HMOX1, LMO2, HSPH1, S100P, STC1, GPR137B, S100A10, DKK3, SLC2A10, KLF4, TAC1, ACTA2, ABAT, SYNGR3, CALB1, BEX1, F2RL1, AKAP8,
MYOF, KLF6, MT1HL1, SLPI, ASCL1, CCN2, IFIT3, SPATS2L, PLIN3, SYT1, ROBO1, SGK1, TPM4, ZYX, DKK1, MT1H, ADAMTS5, SPINK1, PLAUR, MEG3, DEFB1, RNASET2, DNAJC6, FHL1, CNTN1,
MT2A, ARPC1B, CCNA2, PRNP, MAGED2, ANXA11, RELB, PNMA2, TENT5A, ASAP1, SNHG32, ASAP2, CLIC5, FABP7, TRIP6, GOLT1B, FHL2, ASS1, MAL, SERPINB2, MXRA5, PLLP, SP110, EFNA1, GDF15,
MYO1C, MYL2, BCAT1, NEFM, SP100, BTG2, SMC1A, EIF2S3, ELF1, PTHLH, RBMS1, POPDC3, BCAS1, APOLD1, MYBPC1, FAM107A, KLHL41, KRT19, RFTN1, OXTR, HSP90AA1, MAGEA3, NFKBIA, KPNA4, TP53I3,
GABARAPL1, SQSTM1, ARHGEF3, MCL1, SLC39A4, CLNS1A, COTL1, KLK10, PPIF, ZNF165, MT1E, DLK1, DRAM1, TGFA, SERPINA3, CA2, CFB, GM2A, SST, GRAMD2B, SNAPC1, RASSF2, ATP6V1H, WWC1, P2RX5,
OSBPL1A, LMCD1, DST, PODXL, ACTA1, INHBA, STMN2, SGCE, TMEM243, NPTX2, MKNK2, SERPINA5, HSPA8, BEX4, GMDS, ABLIM1, RUNX1, TOX, SLC38A1, MYO5A, PABPC3, USP9X, L1CAM, MT1F, SPATA2L,
TICAM1, FZD3, RETREG1, CES1, HOMER1, HSPB1, ADGRE5, WIF1, SERPINB8, MEN1, SAT1, GPC3, SINHCAF, ANK2, DHRS9, IFI6, IFITM3, COQ8A, TARBP1, OSBPL2, UCHL1, IFI16, HSPD1, DMAC2L, IL6ST,
SAMD9, PPA1, FAR2, ERGIC3, KCNJ15, MAGEA12, S100A14, ZNF706, TPM3, P4HA2, TMEM176B, ANXA3, MBD1, PDK4, ACAA1, OSBPL9, SEL1L3, JAK1, UBE2L6, IGF1R, DTNA, IL6, RIPK2, ADAMTS1

Decreased expression (249):
JCHAIN, NFATC3, DNAJA3, CHI3L1, SSBP2, KDM5D, TMEM158, RRAGA, MAP7, RXRA, SLC6A8, ARNT2, GLOD4, ALOX5, TPSAB1, LSM5, HBD, H1-0, NVL, HBB, CLC, EPHX2, PRG2, VCAM1, RPS4Y1,
SLC37A4, PRDX2, NDUFB6, CPB1, CROCCP2, ZDHHC6, ACO1, ENO2, POLE2, PPA2, DEGS1, CD40, CELSR1, LEF1, LDOC1, SCGB1D2, SPON2, EIF1AY, PON3, MYBL1, HPGD, CPA3, LPAR6, EIF2AK2, CNN3,
LEPR, FAM13A, TMSB15A, INSIG1, LYZ, SERPINE2, SIRT3, KCNS3, P4HB, TMEM14B, VTCN1, ALDH2, UNC13B, AKR1B1, CTSK, TMEM106C, LBR, LUC7L3, BMI1, NAV2, LUM, CYB5A, PMP22, FASN, RAPSN,
ZBTB18, CALML3, FRZB, SDC3, IPO9, EPB41L4B, CYP1B1, PLA2G4A, SELENBP1, CST7, KCNN2, CYP2A6, MAD2L1, GAL, CCNB2, KIF20A, CENPE, ADGRG6, POLE3, RNASE1, PRPF4, TNC, MAOA, PXMP2, HDC,
ZBTB20, GNA11, PLCB3, FOXM1, AHSP, GSTA4, SH3BGRL, KANK2, RBX1, RUFY3, PRP4K, SRD5A1, VKORC1, DLGAP5, PPP3CA, EML3, EDRF1, NEK2, AGTR1, CCDC92, FANCL, CD69, CRIP2, KIF18B, OIP5,
ITGB3BP, ACTL6A, ACP3, TFR2, COPS7A, RPS5, CSF2RB, AKR7A3, HLA-DQA1, NOTCH2, ENAH, LTN1, CHKB, CBR4, ELOVL6, PSMA2, CLEC5A, PON1, KAZN, SRP9, CAAP1, AMT, KLF1, RNASE2, PSRC1,
GARS1, CRISP3, HAUS3, FANCG, ITGA8, SRGN, NKX3-1, KAT2B, KLK3, CYP2B6, TARDBP, NSD2, GJA1, KRT10, TMPO, DBF4, MAP3K5, MELK, CYP39A1, HMGN5, HCRT, SRC, RNF5, NPM3, ZFP36L1,
USP21, TK1, CCNF, RPA3, DVL1, C1orf174, RRS1, FOCAD, ATP2B4, HMGB1, RAD51AP1, ID4, MEST, CIT, CLGN, HLA-DQB2, TOP2A, PPP1R3C, HMGN4, ERI2, MEX3D, DCXR, KLK2, FBXW2, S100A12,
PTMS, POLR3B, ELANE, SCAF4, COPS4, CD46, CST6, RPA1, HNRNPH3, IGFBP1, NUCKS1, ANGEL2, MMUT, P4HTM, TDO2, BCHE, RANBP1, NUP54, AKR7A2, SERPINB9, IKZF1, FN3KRP, KIF15, DEFA4, C4BPA,
UGT2B15, CPS1, NSL1, EPHB2, CYP2C9, SERPINA4, RFC5, CCL19, PLA2G7, SORBS2, KANK1, SLCO1B3, ITGBL1, SLC27A2, PECR, CDC42EP3, TIMELESS, UNG, DPM3, GET1, BCAT2, GUCY1A1, FMO5, UGT2B17

Gene list: INHBC
inhibin, beta C. This gene encodes the beta C chain of inhibin, a member of the TGF-beta superfamily. This subunit forms heterodimers with beta A and beta B subunits. Inhibins and activins, also members of the TGF-beta superfamily, are hormones with opposing actions and are involved in hypothalamic, pituitary, and gonadal hormone secretion, as well as growth and differentiation of various cell types. [provided by RefSeq, Jul 2008] (NCBI Entrez Gene Database, 3626)
Link: https://ncbi.nlm.nih.gov/gene/3626
